# Tox Transcriptionally Epigenetically Exhaustion GSE131871 1.1.1

Organism: Mus musculus
Source: Enrichr library RNAseq Automatic GEO Signatures Mouse
Set type: genes differentially expressed between conditions of a GEO RNA-seq study

Up-regulated or higher (250):
Flot2, Efhd2, Abcb1a, Cx3cr1, Dap, Bag3, Gvin-ps2, Il10ra, Dennd3, Entpd4b, Klra3, Ptprc, Mfap1a, Entpd4, Trbv17, Plek, Itgam, Mef2a, Epha5, Rgs1, Cyfip1, Srgap3, Tmem163, Itpripl2, Sp100,
Dusp5, S100a10, Esm1, Il18rap, Runx2, Macf1, Thy1, Ly6c2, Ahnak, Klre1, Fasl, Add3, Spty2d1, Itga4, Pmaip1, Snx10, Vim, Ca5b, Cmklr1, Gzmk, Zeb2, Klrg1, Gvin4, Gm16867, Rgs16,
Pkp3, Alpk2, Lrrk1, Malt1, Acoxl, Rai14, Wdr95, Trav15n-2, Kcnk5, Kif13b, Phlda1, Clnk, Dse, Themis2, Atp13a2, Nedd4, Gvin-ps6, Klf7, Riox2, Csf1, Smpdl3b, Zfp36l2, Ctsd, Trgv2, Fosl2,
Plec, Tsc22d3, Errfi1, Anxa1, Plekhg3, Cmah, Rras2, Trpc1, Ide, Herc3, Sytl2, Trav15d-2-dv6d-2, Trbv4, Itga6, Adamts14, Armc7, Snx5, Fcer1g, Gpc1, Txnip, Ifitm10, Ankrd44, Itgb2, Dennd4a, Pik3ip1,
Picalm, Esyt1, Osbpl3, Gpd2, Pink1, Epas1, Atf6, Chd7, Ccl5, S1pr1, Baiap3, Mical1, Sema4f, Txk, H4c17, Prkch, Rab11fip4, Adrb2, Ctnna1, Slc66a3, Ern1, Ctla2a, Acss2, Setbp1, Klrk1,
Hes1, Ptger4, Coxfa4l3, Ifng, Samd3, Nr4a1, Ifi208, Glipr1, Ctsa, Golim4, Dnajb4, Rap1gap2, Ccr5, Fam78b, Itgax, Klrc1, Gvin2, Lamc1, Epsti1, Trbv16, Galnt3, Trbv15, Cd47, Dgkh, Chst11,
Coro2a, Nbeal2, Adora2a, Dusp2, Matk, Usp48, Gvin1, Ttbk2, Lilrb4b, Gsap, Gm14569, Pik3r1, Rbms1, Trgc4, Card6, Capn2, Tm6sf1, Npc1, Racgap1, Ifngr1, Zbtb38, Itm2b, Tmem71, Arhgap21, F2rl2,
Chsy1, Trp73, Il12rb2, Cpne1, Trav15-2-dv6-2, Entpd1, Lat2, Gzmb, Bhlhe40, Eomes, Rell1, Sema4a, Klrd1, Rgs2, Atp8b4, Ly6a2, Eps8l1, Camk2n1, Asph, Heatr9, Fam177a, Ugcg, Lyst, Septin11, Ccr2,
Edem3, Ndfip2, Selenon, Spn, Fam177a2, Chit1, Golm1, Fgf13, Gm6637, Apobr, Trdv1, Trdv5, Gzma, Trgv1, Diaph1, Lyn, Sgk1, Hid1, Trgv4, Trbv2, Trgc2, Clcf1, Bscl2, Havcr2, Tent5a,
Lpin1, Btg2, Vps37b, Trdc, Atp2b1, Klrb1c, Slc9a7, Adam8, Nr1d2, Gramd1a, F2r, Glrx, Fgl2, Prf1, Prag1, Ptpn12, Rrbp1, Trgc1, Rhoq, Filip1, Glipr2, Zyx, Ust, Fes, Med12l

Down-regulated or lower (250):
Abca3, Acp3, Adk, Aff3, Akap19, Armcx4, Asap1, Atic, Bach2, Batf, Baz2b, Btla, Bzw2, C1qbp, Cad, Capn11, Casp1, Casp4, Ccdc107, Ccr6, Ccr7, Cd160, Cd200, Cd226, Cd2ap,
Cd40lg, Cd5, Cd6, Cdca7, Cdk5rap1, Cep85, Chd9, Chst2, Cnbd2, Cpm, CR936839.1, Crtam, Ctse, Ctss, Ctsz, Cxcr3, Cxcr5, Cxcr6, Dapl1, Dclk2, Ddx60, Dnah8, Dpy19l3, Dpysl3, Emb,
Espn, Evl, Fasn, Fbl, Fchsd2, Frmd4a, Gart, Gbp10, Gm10275, Gm15280, Gpr183, Gtf2i, H1f1, H1f3, H1f5, H2ac10, H2ac11, H2ac12, H2ac13, H2ac15, H2ac18, H2ac20, H2ac22, H2ac25, H2ac4,
H2ac6, H2ac8, H2ax, H2bc11, H2bc14, H2bc15, H2bc18, H2bc3, H2bc4, H2bc6, H2bc7, H2bc8, H2bc9, H3c11, H3c13, H3c15, H3c2, H3c3, H3c4, H3c6, H3c7, H4c1, H4c11, H4c12, H4c14,
H4c16, H4c18, H4c2, H4c3, H4c4, H4c6, H4c8, Hexa, Hif1a, Hipk2, Hivep3, Hmgn1, Hspa9, Icos, Ifi211, Ifi27l2a, Ifi44, Ifit1, Ifit3, Ifit3b, Igf2bp3, Ighm, Igkv12-46, Iigp1, Iigp1c,
Ikzf2, Il1r2, Il6st, Inpp4b, Insr, Ipo4, Isg15, Isg20, Itgb1, Itm2a, Kbtbd11, Kpnb1, Lbh, Ldha, Lef1, Lrrc8d, Lrrk2, Ltb, Ly6a, Lysmd2, Map7, Mboat1, Mcm4, Mif, Mrps6,
Msi2, mt-Atp6, Mthfd2, N4bp2, Ncapd2, Ncf1, Nnt, Myc, Nolc1, Nop58, Npm1, Nrp1, Nsg2, Oas1a, Oas3, Oasl2, Ogfrl1, Id3, P2rx7, Pa2g4, Pacsin1, Parp12, Patj, Pgam1, Plod2,
Plxdc2, Polr1a, Pou6f1, Ppat, Prim1, Ptpn11, Ptpn13, Ranbp1, Rassf3, Rbmxl1, Rfwd3, Rgs10, Rnf213, RP24-560O24.2, Rpl22, Rpl35rt, Rpl36a, Rplp0, Rplp1, Rps12-ps3, Rps18, Rps26, Rps9, Rpsa, Rsad2,
Sell, Sema4c, Sesn3, Sestd1, Sgms1, Sh2b3, Shmt1, Shmt2, Slamf6, Slc5a3, Slc7a1, Slfn5, Spint2, Spock2, Stat1, Synpo, Syt11, Tbc1d4, Tbl1x, Tcf4, Tcf7, Tespa1, Tfrc, Tgtp1, Thap12,
Ticrr, Timp2, Tjp2, Tlr7, Tmsb10, Tnfaip8, Tnfrsf26, Tnfrsf4, Tnfsf8, Top2a, Tox, Tox2, Trac, Trav14-1, Trbc2, Trbj1-7, Trbv13-3, Tuba1b, Uhrf1, Vax2, Vcan, Xcl1, Xpo1, Zfp36l1, Zhx2

Study: GSE131871
